Gene list: PPP2R3A
Species: Homo sapiens
Database: Harmonizome dataset LINCS L1000 CMAP CRISPR Knockout Consensus Signatures
Description: protein phosphatase 2, regulatory subunit B'', alpha. This gene encodes one of the regulatory subunits of the protein phosphatase 2. Protein phosphatase 2 (formerly named type 2A) is one of the four major Ser/Thr phosphatases and is implicated in the negative control of cell growth and division. Protein phosphatase 2 holoenzymes are heterotrimeric proteins composed of a structural subunit A, a catalytic subunit C, and a regulatory subunit B. The regulatory subunit is encoded by a diverse set of genes that have been grouped into the B/PR55, B'/PR61, and B''/PR72 families. These different regulatory subunits confer distinct enzymatic specificities and intracellular localizations to the holozenzyme. The product of this gene belongs to the B'' family. The B'' family has been further divided into subfamilies. The product of this gene belongs to the alpha subfamily of regulatory subunit B''. Alternative splicing results in multiple transcript variants encoding different isoforms.[provided by RefSeq, Jun 2010] (NCBI Entrez Gene Database, 5523)
Link: https://ncbi.nlm.nih.gov/gene/5523
Set type: gene perturbation
Association: gene-gene associations by differential expression of gene A following perturbation of gene B
Measurement: gene expression by L1000 assay

Increased expression (250):
CXCL8, LCN2, SLPI, S100P, IFI27, ATF3, CCL20, MAL, H2AC6, EVI2A, PI3, S100A9, VNN1, DEFB1, ANXA1, S100A8, ASS1, TPM4, DKK1, KLK10, CLDN10, SPINK1, BTG3, SERPINB1, SPRR3,
HTRA1, CASP4, IFITM1, BCL2A1, F2RL1, AKAP8, ATP6V1D, ACTA2, PLAUR, TCN1, CHAC1, TREM1, IL1RN, NAT1, ENC1, CRYAB, GPRC5A, DOK5, S100A2, RAB11FIP1, KRT13, TSPAN8, IL1R2, LYPD1, AK4,
IFITM3, SST, FOLR1, ALOX5AP, LY96, CD59, SLN, RRAGD, H2BC5, VNN2, PITX3, CLTB, CSTA, LAMC2, GPR137B, MUC16, NAMPT, WIF1, QPRT, KRT19, OPTN, GCNT3, STON1, ADH5, IFITM2,
S100A7, IFI44, LIF, IFI35, RSL1D1, CNOT4, SH3GLB1, PPBP, RGCC, CXCL5, MME, RGS4, ZDHHC6, EIF2S3, NDUFB5, CFI, JUNB, TFRC, GUCY2C, SKAP2, CLIC5, VAMP8, RBM34, MMD, AKR1C3,
ATP2B1, LYPLA1, FEZ1, SLC1A1, EGR3, GBP2, FOXG1, STAT3, IFIT3, RNASET2, YPEL5, CCK, IFI6, IL1R1, CCL4, INHBA, CSRP3, TMBIM1, HSPA8, ICAM3, CD52, KDELR3, SKP1, YIPF5, CLEC2B,
CDKN1A, CD74, THBS2, IFIT1, ECM1, NUDT4, CXCL1, ISG15, SLC2A3, GPM6B, MMP10, MAFF, HSPD1, AKR1B10, INAVA, GCA, GSTO1, PDZK1IP1, TRIM29, ARPP19, IL1B, GSTM3, SP110, RHCG, COX7A1,
HBB, NPTX2, RAP1B, TMEM100, DMBT1, KLK6, LSM1, REEP5, MUC5AC, CYTIP, PLLP, SCGB2A1, S100A12, ASNS, NR4A2, RUNX1, KRT6A, DHRS2, ZMAT3, SH3BGR, GOLT1B, CASP8, MICB, C1GALT1, TUBA4A,
SULT1C2, POLDIP2, CHST15, CALB1, LAGE3, HS2ST1, PMAIP1, OASL, OAS1, EIF4EBP1, IL32, MED6, MVP, COX7A2L, ATP5F1C, KLK8, MYO1C, CEL, TNNC1, LTBP1, SPRR2B, ID3, PRSS21, CYP17A1, SRPX2,
TNFAIP3, FANCA, TMEM140, KRT5, MYRF, POPDC3, CA2, SP100, ATP6V0E1, ALDH3B1, VTI1B, NAB1, BST2, MT1F, SAMD9, PLIN3, FERMT1, JPT1, BCAT1, TM4SF4, ISG20, KRT23, CEMIP, FCGR3B, RBM3,
SLC2A5, COLEC11, IL15, MDK, SUPV3L1, FOXC1, ANXA2P2, WWC1, GPR65, SGCB, LTF, AMIGO2, RPS27L, FGFBP1, SNX3, GPM6A, MT1M, SLC4A1, FUT8, SCNN1A, TMPRSS4, CCNA1, IFI44L, GOT1, FTH1

Decreased expression (250):
MAP7, RRAGA, RPS4Y1, PAN2, FASN, NETO2, BASP1, FIS1, DNAJA3, PMP22, APOD, KIF20A, CXCL9, TCTA, PCP4, KANK1, RUFY3, CROCCP2, CCL19, PLK1, DCLK1, SOX11, SFRP1, NBPF10, CD320,
KCNN2, SNX1, NEFH, TNC, AZGP1, ARID1A, DPM3, ACADVL, TMEM158, NFIB, GLOD4, PILRB, KDM5D, FAM13A, LYN, DNMT1, KIF14, TLE2, ANKRD10, LMNB2, MTCL1, RAPSN, ALDH1A1, USP7, APLP2,
GNAS, SCD5, ZMIZ1, FOXM1, NOTCH2, EML3, PLCB4, CHKB, RERE, ST3GAL5, KLK2, SIDT2, PLCB3, NPY1R, CDS1, TBC1D9, PNISR, RGS5, RRS1, SYNGR3, GRIA2, ITGA7, SLC5A6, TMT1A, CDC25B,
GNA11, PHACTR2, TOX3, ASPM, HNRNPR, MAOA, PCDH9, TSC2, CSAD, TMEM176B, ENPP2, SETD5, NISCH, TFF1, SMARCC2, MAGEF1, UPF3A, SQLE, DKFZP586I1420, TBCD, TFF3, GUSB, PRPF8, PLXND1, SLC29A1,
CYP2B6, MICAL3, PRSS8, AGR2, PHLDA2, ZBTB18, PRC1, SERPINF1, KANK2, ADCY1, ABCA2, HHEX, GOLGA8A, HNRNPA3, APMAP, ARHGAP29, ABCA3, HIP1R, PLXNA2, NINL, MYBL1, TSPYL5, PEG10, LSM5, CPB1,
QPCT, CCNL2, CBX5, REV3L, IRS2, FUBP1, LDOC1, SPOCK1, ARHGEF40, LMO3, MICAL1, SNRPA, TIMP3, NAV2, PHF1, CCL21, SLIT2, KLK3, SNRNP200, EML4, CACNA1D, LONP2, ZNF580, GSE1, TBX3,
ATP6V0E2, PDGFRL, SNRNP70, RIN2, REV1, KCND3, HPN, CD81, INSIG1, DNM1, SLC27A5, TSHR, TOP2A, TLK2, LSS, EPB41L4B, CENPF, VARS1, NOTCH2NLA, SEMA4C, COL15A1, NCOR2, XPO7, PNKP, KCNK3,
HERPUD1, TRIO, AGTR1, NT5DC2, SKIC2, TENM1, GAL, KIF18B, IGFBP5, KIF22, DDR2, PDPK1, DYNC1H1, TCF7L1, LEF1, AVL9, ELAPOR1, WDR6, INTS1, ARHGEF7, KIAA0930, ADGRF5, ADH1B, HMG20B, FADS1,
ESPL1, TGFBI, MLEC, TACC3, TIMELESS, CXCL13, PRKDC, ANKRD17, CDH3, FGL2, CREBZF, INSR, TRRAP, TG, HMGCS1, ZNF767P, PAXIP1, HMGB3, NBEA, ACTN4, RAD23B, PACSIN3, NCAPD3, PLPP1, CEBPA,
HNRNPA2B1, PTGDR, SRSF4, CCNF, CCDC92, REG3A, RBM6, LONP1, TMSB15A, SPTAN1, EFHD2, SLC39A6, GABBR1, SRRM2, POLE, GRAMD4, FARP1, CLK2, PLPP3, IGSF1, ANP32E, CDC20, SPARC, NKTR, ARHGAP44
